Cell-essential genes in HEK293-ACE2-TMPRSS2
Homo sapiens, BioGRID ORCS

A genome-wide CRISPR knockout screen was performed to identify context-essential genes within a cell line and core essential genes across five cell lines.|This screen was carried out using HEK293 cells transduced with human ACE2 and TMPRSS2 (HEK293 +A+T cells).

Cells: HEK293-ACE2-TMPRSS2 (Embryonic Kidney Cell Line)
Setup: Timecourse, 15 Doublings
Phenotype: cell proliferation
Library: Toronto Knockout version 3 (TKOv3) (CRISPRn, knockout, Cas9)
Format: Pool, positive selection
Genes scored: 18051
Analysis: BAGEL
Hit criterion: Score.1 (Bayes Factor) > 5.0 AND Score.2 (FDR) < 0.05
Study: Chan K (2022), PMID 36597481

Hits (2058):
TRAIP, SF3B3, POLR3H, TUBB, MYC, COX5A, POLR2L, BUB3, PCBP1, HSPA9, RPP21, RPLP0, SSU72, PES1, RPL14, HSPA5, RPS11, PSMB4, TPT1, POLR2H, CIAO2B, WDR74, LRR1, RAN, SUPT6H,
ELP5, RPL8, RNMT, POLR3B, LSM2, RRM1, ELL, CCT2, NDUFA13, PRMT5, ZNF407, PTPN23, MCM4, PRPF38A, UTP4, SMU1, EIF3F, TRAPPC1, EIF3G, RPL12, MRPL57, GPN3, MRPL34, INTS11, MARS2,
HEMK2, MRPL53, ALG2, WDR33, UTP3, IPO13, POLR1B, EXOSC4, MRPS34, DDX51, NDUFAF3, RABGGTB, QRSL1, MRPS11, RTCB, PSMD2, LONP1, DYNC1I2, KTI12, SYS1, DDX46, MRPS14, GPN1, FXN, RUVBL1,
NOP16, SS18L2, DDX23, RPL11, EIF3D, MRPL44, MRPS24, NUDC, PSMG3, INTS15, SF3B4, RTEL1, CHORDC1, VARS2, SETD1B, CCT4, ALDOA, WDR82, TBCA, POLR2I, SPOUT1, SCD, NOP2, TEFM, DNTTIP2,
IMP4, PLK1, DHX15, ILF2, DHX9, FBL, OGT, ATP5F1B, MED12, NOP58, NOL6, TXNL4A, RBM25, ZNHIT3, RPS9, RPS2, MRPL45, HNRNPK, ACTR10, TSR1, IBA57, PSMB7, PSMD12, MOCS3, KAT2A,
TSFM, EIF2B5, LSM7, NXF1, NAA38, CCT6A, NGDN, EIF4A1, CDT1, RANGAP1, NUP85, AURKAIP1, RPS19BP1, RPL10A, PARS2, CENATAC, PCNA, SF3B1, RPS3, DDX11, NLE1, CDK7, PSMA4, EXOSC3, GLE1,
ATP2A2, CCT3, COX7C, CENPM, FTSJ3, WDR43, GEMIN7, GINS3, EIF3A, PSMC6, SNW1, INTS10, MED24, CHERP, WDR1, PRPF8, RPL27A, MAD2L2, EXOSC7, CDK1, MPHOSPH10, ZNHIT2, TBCB, SBDS, RUVBL2,
PRPF38B, RCL1, DDX55, SRSF1, MECR, ELP4, RPL35, RPS5, SYMPK, SART3, PPP4C, PSMD7, EIF3B, CCNH, MTG2, KPNB1, DOLK, ERH, POLRMT, NOC4L, CACTIN, NONO, ATP6V0C, SF3A3, PSMC5,
COPS6, GARS1, MRPS16, TUFM, ISG20L2, THOC3, MEAF6, SNRPA1, RPF1, TCP1, RPLP2, URB1, MRPL28, MED21, TRMT112, RACK1, NSMCE3, ZNF207, RRP9, SLC35B1, EIF2B1, IRS4, MRPL22, UQCRFS1, GP1BB,
ATP6V1B2, PDAP1, MRPL12, COX5B, SDE2, BPTF, RARS2, DUT, TADA1, EEFSEC, TICRR, EIF2S1, RTF1, CHAF1A, EEF1G, SAMM50, DHPS, NELFA, XPO1, NUP50, THAP1, ACTR2, CFAP298, NDUFB10, PRPF40A,
POLR2C, CPSF4, SNRPD2, ALG1, CMPK1, FCGR1A, ZBTB11, BANF1, NEDD1, DDX49, ORC6, RPL36, FBRS, PRPF19, TIMM44, MFAP1, DDX3X, FEN1, TUBGCP3, AATF, NUDT4, PRMT1, PSMA5, WDR18, GRPEL1,
NCF1, EIF5B, MRPL33, POLE2, NSF, CENPW, UTP20, ATP5F1A, RPA1, ELOB, RBM39, EWSR1, GLRX5, TFAM, LAGE3, SNRNP27, NOL7, DCTN5, DSCC1, ALYREF, TMEM258, TRAPPC11, POLD3, COQ4, PDCD11,
ANAPC4, MRPS18B, POP7, DHX37, NOP9, RPL18A, TOMM22, DHX33, SARS1, MRPL41, ACLY, SKA3, INTS9, CDC73, PHB2, HINFP, IARS1, HYPK, NUP93, DHX8, PLK4, EXOSC5, PPP6C, DPAGT1, RNGTT,
WBP11, NUP98, CYC1, YTHDC1, NOP56, TSLIG3B, SEPTIN5, CDC45, RPP40, CDC123, POLR2D, ROMO1, TONSL, MRPL15, PSMA7, GET1, RPL18, TRAPPC3, NDUFB7, RAD9A, POLR3K, CIAO3, SRP14, PSMB2, PET117,
TUT1, KANSL2, UBE2M, CRCP, ATP6V1A, ACTL6A, MRPL21, DND1, PPP1R12A, MALSU1, OXA1L, TRAPPC4, GNL3, EIF3J, SNU13, CCNC, DGCR8, CSTF1, GPN2, EIF2B3, TACC3, PSMD14, EIF4A3, CCT8, ATP5PO,
POP5, ETF1, RPL3, SAP18, PSMC3, SSRP1, THOC5, MRPL11, MRM2, LETM1, TIMM50, GEMIN5, VARS1, GEMIN8, SCAP, VMP1, NCKAP1, POLR1G, SOX10, ANKLE2, NELFB, MED26, RPA2, RNASEH2A, NUDT21,
TPX2, NUP133, INHBE, PMPCA, PTP4A2, CTCF, MRPS18C, PDRG1, RAD1, RPL38, RABGGTA, BUD31, RNF40, RPSA, MRPL14, PRIM1, SEPSECS, COA3, PSMB5, RRM2, DDOST, RPS16, HNRNPU, PREB, PSMD3,
SAE1, CDC27, SOD2, PSMD4, PHAX, WDR12, WDR77, HAUS3, CDIPT, SUPV3L1, SOD1, EIF3E, MRPS23, TUBGCP4, TIMELESS, ACTR3, MRPL51, OIP5, TAFAZZIN, MRPL37, AFG2B, PPP1CB, NUP62, ENO1, DHDDS,
DKC1, STRAP, GTF2E2, ACTR1A, CDC6, NAA25, PNPT1, ATP6AP2, SF3A2, LSG1, CDC5L, ASH2L, RRS1, TIMM10, RAD21, NVL, PSMA2, GINS2, LSM3, ACO2, MRPL35, TINF2, UBE2I, USE1, RBM17,
U2SURP, TBCC, MTOR, PAICS, CPSF1, DDX24, DBR1, NOL12, FAM230A, DNAAF10, RPL7, CDCA8, RPL31, RFC3, TOMM40, METTL1, CDCA5, MED11, USP18, PNKP, ESPL1, MRPS30, CSNK2B, CDK11A, EIF3M,
NKAPD1, MTREX, FIS1, EXOSC8, CHAF1B, RMP64, SKA1, TOP3A, ELP6, ILF3, CENPI, XPNPEP3, POLR3C, ATP5F1D, MRPS28, SUPT16H, CTNNBL1, MRPL38, COPB1, EED, RBBP6, POLR1H, ZZZ3, GADD45GIP1, MTFMT,
APOLD1, ERCC2, RPS23, DNLZ, SKA2, RPL35A, CCNK, RPS8, CTR9, DCTN2, NDUFB11, GPKOW, BID, EMC7, CDC23, PSMA6, ATP6V1G1, POLR3E, PGD, GPS1, BYSL, TRMT5, MAK16, POLR2F, QARS1,
PTCD3, FASN, RPL28, EXOSC2, DDX41, RRP7A, SETD2, SF3B2, HAUS1, MCM2, ADSL, SNRNP200, BOP1, NDOR1, CHCHD1, MRPL54, LRPPRC, FNTB, WEE1, RPL30, SMC4, TM6SF2, COPS5, COPA, RFC5,
TIMM29, INTS13, INTS8, ABT1, KLF16, SRP19, EIF3I, HIRA, AGAP2, NOL9, NOB1, RMP24, PSMD13, MRPS26, AKIRIN2, NAA30, PSMB1, MCM3AP, PPP2R1A, ZDHHC8, YARS1, CDK9, TSEN54, PABPN1, TTC27,
NARS1, RPN1, EEF2, ANKRD49, PNN, RANBP1, POLR1C, MTPAP, UQCRC1, ABCE1, CIZ1, HIGD2A, TIMM13, TUSC2, MRPL13, CDC7, TOE1, GTPBP10, MIS18BP1, GTF3C3, SUDS3, IMP3, ARCN1, RNF113A, KANSL3,
HDAC3, CCT7, GFER, MTG1, TMEM161A, CBX6, FDXR, PPP1R8, TIMM22, PRORP, UTP23, GTPBP8, MCM5, INTS1, ANAPC2, NDC80, CCT5, ATP5PB, SH3GL1, LSM5, SF3B5, PSMC1, GTF2A1, RAE1, RNF138,
FARSA, KIN, NDUFB4, TEDC1, GAR1, SNAPC4, CEBPZ, RRP1, HEXIM1, SF1, UBE2S, NDUFAB1, GTF2A2, NUP43, LUC7L3, AFG3L2, FARSB, RPP30, AASDHPPT, NHP2, PAXBP1, RACGAP1, NAA20, AARS1, ERCC3,
GTF3C5, CLNS1A, FARS2, UNC50, NAA50, CPOX, CKAP5, SRSF3, HAUS8, DRAP1, COA6, COPB2, RPL23, THOC7, CINP, DRD5, TUBGCP5, BRD4, CDAN1, SUGP1, HSPA14, INO80B, TADA2B, WDR5, GRSF1,
POLG2, RPE, TTI2, C1QBP, RFC2, MRPL24, THOC2, SLC25A1, PYM1, TFB2M, CBY1, SAP30BP, EFTUD2, DDX52, POLR2G, POLR1E, NCAPD2, COX17, MRPS12, RPL10, COMT, THG1L, ATXN7L3, RPL19, HSD17B10,
RMI2, DDX21, GNL2, TAF7, RPS19, LSM12, SRF, PRELID3B, EIF1AD, PFDN6, DAP3, NAPG, SUPT4H1, TKT, SNRPB, TRRAP, PSMC4, TEX10, METTL17, VPS29, SCFD1, ATP6V1H, ZNF574, SRFBP1, DAZAP1,
CTC1, DAD1, YBEY, SERBP1, SUGT1, NUP58, MRPS18A, XRCC6, RIOK1, MICALL1, COL1A1, DNM1L, NIP7, DEXI, POLR2E, NR2C2AP, OSBP, MED14, BABAM1, NUS1, NFS1, PSMD11, HSPA8, ZFC3H1, ZNF236,
PPP1R16A, GNB1L, NPLOC4, DDX10, PWP2, DNMT1, PFDN1, MED18, SPEN, RTTN, MRPL4, CIAO1, KRR1, UBL5, RRN3, RPS14, MST1, DDX39B, LSM6, NAE1, PSMD6, ELP3, RPAP1, EAF1, NOL11,
IQGAP3, RMI1, LARS2, C22orf23, FMC1-LUC7L2, COPE, RBX1, WBP1, GUK1, DDN, RAD17, LINC02875, SUPT5H, MRPS2, NDUFAF1, ZNF622, HGS, YY1, MIPEP, SLC22A31, PSMA3, AFG2A, IPO7, PMPCB, FDX2,
RPL13A, LTO1, PRPF3, GTF3C1, XPO5, SLC7A6OS, NUFIP1, RPA3, DDB1, ORAI3, UPK3BL1, ZNF830, SKIC8, EVI5, TRMT2A, LIMS1, ECD, MZT2B, BRF1, PTBP1, RBM22, MORN3, ELP1, NOC3L, SRSF2,
MED19, YKT6, UBA52, CENPK, PTPMT1, PA2G4, ERCC6L, CHMP5, NFATC2IP, GFAP, RPLP1, MPP3, UTP6, GTF2B, L3MBTL2, SLC25A53, SRPRB, PRODH, SLC25A28, BUB1B, EEF1A1, BAK1, HYOU1, CYP27B1, CUL1,
PCF11, PRPF4, SNRPD1, ARIH2OS, TAF8, KARS1, PHETA1, NDUFS3, ARL2, PPP2R3C, AURKB, DDX47, DTYMK, WDR75, WDR3, SEC61A1, FAU, SMG7, COA7, NUP205, ACTR5, C19orf53, DDX59, UBAP1, NAPA,
PQBP1, EMC4, CDC37, DNAJA3, C9orf78, CENPC, PDPK1, POLE3, TUBG1, SERPIND1, CELF5, MCMBP, CENPN, CCDC12, PTCH1, DIPK1A, DDX54, UBE3D, COQ2, HIP1R, MPHOSPH8, XRCC5, UROD, VCP, MARCHF9,
SLBP, PDE4DIP, TAF6, DDX56, ARFRP1, TRMT6, REXO1, DIS3, SMC5, SRBD1, NOL10, LIAS, PAF1, DNAJC9, VPS28, RPUSD4, MED30, NACA, RPS15A, RPP14, IER3IP1, KPNA2, EIF2S2, GATC, TAF12,
BRF2, TSLIG1, TLE4, SMARCD1, SNUPN, TAF5, DOHH, MVB12A, G6PC3, EFL1, CSTF3, DNAJA1, TRMT61A, RPS13, TRAPPC8, FANCM, EIF4G1, THOC1, ANAPC1, MYG1, WDR73, UBA1, HEATR1, PCID2, SLC38A2,
TAF6L, ANAPC5, HAUS6, DNAJC11, HAPSTR1, SRRT, LDLR, SETD1A, TEKT4, OXLD1, HSCB, COG8, CSE1L, GRIN3B, CFAP20, EIF2B2, MRPL39, RNASEK, ELAC2, ISCU, RNF215, SNAPC2, EXOC4, TAF5L, INTS5,
DBF4B, DMAP1, NDUFC1, RPL13, PIH1D1, CWC22, HSD17B12, NRF1, HAUS5, NCBP2, ACTR6, RPL4, VPS18, URM1, LARS1, PPP1R2, ARHGDIA, RNF8, FCF1, MORC2, NDUFB9, RPP25L, CCNA2, WARS2, HSP90AB1,
MRPS35, BORA, RAD51, EXOSC9, LARP4, LYRM4, STOML2, EIF4E, PPP1R11, ABCB7, BORCS8, DR1, TPH2, CDK12, MRPS6, CORO1A, CEP85, SACM1L, HOXC5, VPS25, SART1, OPA1, CENPA, MED6, PI4KA,
NUP153, NDUFA11, OSGEP, TXN2, RRP12, HAUS4, LAMTOR5, KIAA1143, RBBP4, SGF29, GSPT1, BAZ1B, TMX1, ELOF1, CUL2, TAF13, TSEN2, ENTREP2, UTP14A, PDCD7, MAPKAPK5, TANGO6, STAC3, LSM10, EIF6,
CIP2A, MLST8, TIMMDC1, FRAT2, DARS1, KIF23, TBL3, GET3, MED13, MARS1, SNAPC3, CHEK1, UQCRH, SF3A1, SREBF1, ABRAXAS1, AURKA, CEP250, WDR83, UPF2, PELO, CNOT3, SMC3, HUS1, BLM,
SPC25, NUP155, ALG13, TAF10, RNF20, TOP1, KCTD17, MICOS13, ORC1, MGAT2, TAF11, TWNK, PNO1, ASF1B, ZPR1, TDG, MIOS, HAPLN4, NDUFAF5, URB2, GPR137C, WDR25, MRPL42, UTP15, NSRP1,
OXSM, FBXL12, PET100, NUP188, MCPH1, IPO11, PGS1, MNAT1, DONSON, KCTD12, RAD51D, GAS2L1, HNRNPL, MEF2B, ZCCHC9, CUL3, COX14, ACAD9, RBFA, SRSF7, GLTP, MED8, MRPL10, TRIT1, RPL7A,
SYCE2, VKORC1L1, MFN2, KIF3B, PLRG1, MRPL17, RCC1, PSMB3, AQR, TOMM70, NUBP1, RPS18, NFYC, HMOX1, SNRPE, GEMIN4, TMEM167A, RPL34, POLR2A, ISCA1, EXOSC10, EPC2, COX20, CSAD, TPM4,
FBXO5, IMPDH2, MBTPS1, RPUSD3, SPC24, HECTD1, U2AF2, RHBDD3, TRNT1, NDUFS5, TOMM20L, PTGES2, EXTL1, GAP43, MCRS1, RBBP5, PTTG1, TEDC2, TEN1, SUGP2, HASPIN, NDUFB6, C22orf39, ARMC7, YIPF2,
DTL, UBA3, TADA2A, BCS1L, DCAF13, TMEM121B, PTRH2, WDR70, WRAP53, NUCLEOLIN, RHOQ, UTP11, OXCT2, SOAT2, SNRNP40, PAK1IP1, CENPT, LAS1L, XRCC3, RPL32, POLR3A, PSMA1, COX11, IGBP1, ZMYND10,
MTRF1L, PRPF31, GTF2F2, TBKBP1, THOC6, DNAAF2, DYNLRB1, PTPA, SGSM3, AP1G2, SAP130, SFSWAP, DMAC1, OLFML3, RPL15, USP34, ZFR, NPAT, PIGH, EIF2B4, SRCAP, LTB4R, NRDE2, CAPZB, IER2,
DPY19L2, DNAJC14, MED10, INO80, HTRA2, DHX30, DNM1, NOC2L, PDCD5, XTBD1, MED17, TLCD1, MRPL9, AP2S1, GMPR2, SUZ12, DNAJC17, SCYL1, ADAMTSL4-AS1, MRPL18, AK2, NUTF2, NELFCD, CPSF3, MAX,
MAPT, TNS2, MIS12, ADGRA2, PSTK, MBTD1, NAT10, ADAM11, HUWE1, RSAD1, SNRNP70, ACY3, PI4KB, POLR1A, NELFE, WAPL, CHMP4B, MED7, INTS2, USHBP1, PSMG4, RNPS1, BHLHA15, SARS2, MRPS31,
SRRM1, GCHFR, TGOLN2, SCO2, EXOC5, COX15, EBNA1BP2, P2RX2, NANOS3, COX10, HIGD1B, TSEN34, TEX13B, RADX, FAM162A, CNTD1, POLA2, XAB2, YEATS4, WNK4, RPN2, RPS4X, SRSF11, NAA10, CDH2,
NARS2, HARS1, OR5AU1, CFL1, ESPN, ATP5F1C, PHKA1, EIF1AX, ZNRF3, NEDD8, PELP1, COQ10A, DCTN6, LIG3, PFDN5, CCDC86, FKBP6, NDUFS2, TRUB2, SHQ1, MRPS21, FBXL15, MRPL2, DHX35, RPAP2,
RDH5, PFDN2, BAD, KAT5, ATP5PD, GPR61, DCAF7, TBX6, MRPL48, GUSB, NMT1, KIF11, NDUFA2, HAUS2, GPI, CASC3, TYRO3, DDX27, PXN, MYBBP1A, EARS2, CHCHD4, DYNC1H1, RPTOR, METTL3,
ANAPC11, CCDC17, ARHGAP9, NUDCD3, METTL16, FAIM2, DNAJB1, NOTCH2NLA, VPS35, GALNT4, MRPL55, TXN, HSD11B1L, MRPL43, HOMER3, CNNM3, RHOF, SP2, COA5, WDR46, NCAPH2, PLEKHH3, IGFBP7, MCM3, PUF60,
BUB1, CPAP, SASS6, GNL3L, KAT8, ZBTB45, BUD23, DNM2, MRPS22, POLE, EAPP, NME6, UQCRC2, DRICH1, NDUFB8, INTS6, YTHDF2, MRPL40, HNRNPH1, PTK6, NUP160, SEM1, TUBGCP2, DNASE2, ERP29,
CTXN1, OS9, ZC3H18, RPL37A, MRPS10, COQ6, ALDH1B1, STAU2, YDJC, SBNO1, POLR3D, SGSM1, NT5DC2, DPY30, CEP192, TNPO1, PPIE, POLR1D, FAM32A, TARDBP, USPL1, IFT122, PWP1, RPL27, PNRC2,
EIF5AL1, PSMD8, IFRD2, SDAD1, RPF2, U2AF1, NOPCHAP1, KXD1, RAB9B, PRPF39, REV3L, DDTL, KANK3, ACACA, CCDC59, CCDC107, CORO1C, NDUFAF8, LTB4R2, CDC16, CDK2, DCTN1, PTAR1, PKMYT1, NSL1,
TRIM45, GEMIN2, GUCD1, ATP6V0B, C19orf25, ESS2, CCR10, RND2, NFU1, BSDC1, LINC01565, ORC2, PITRM1, JMJD6, UQCC2, MEX3A, KNTC1, YJU2B, APEH, MRPL50, NAA40, BAG4, ZNF609, HSD17B1, GGN,
GPIHBP1, ATP5ME, AAMP, ICAM5, CD300LG, BANP, FIMP1, PRR14L, CLPB, NFYB, TPI1, GTPBP3, RIOK2, SRPX2, KAT7, FITM1, IFI30, ATP6V1D, CCDC43, TAF1A, SMPDL3B, PAFAH1B1, SREK1IP1, GNAZ, SLC16A8,
MMS22L, REXO2, DNAJC22, TSR2, GTF2H1, TLK2, SNRPF, GADD45B, BCAS2, INTS4, TGM1, CAPS, PDSS1, ICE2, CHTF8, WDHD1, PTCD2, ABCC6, TRMT10B, SLC11A2, MRM1, PARN, ATF7, MB, PSMC3IP,
EPOR, UXT, EIF1, TTC4, NUAK1, TFB1M, BCL2L12, SIGLEC6, TMCO6, MRPL3, SLC2A1, CYB561D1, DLGAP4, INTS14, PCSK9, RTBDN, RNF4, CDC20, XRN2, LETM2, APOL1, HACE1, PISD, GOSR2, CTBP2,
NOP14, ICAM4, CAB39, RPS25, COASY, COPG1, C1QL2, DERL1, MBD3, PPP1R15B, POLQ, P2RX6, ZC3H8, SSBP4, NIN, MRRF, VPS37A, INAFM1, YPEL5, SLC39A13, GAREM1, SPDL1, MBTPS2, CPSF2, TRA2B,
SRP72, NACC1, OTOP1, MCTP1, SLC7A4, TRPC4AP, MED9, DPH3, GTF3C4, NUP214, NCBP1, TIMM23, WHRN, CTDNEP1, SLC25A19, CWC25, CDK8, HSPB9, TROAP, LCN1, RPS27, LRRC25, C1D, SNRPD3, EIF4EBP1,
PLEKHG6, POLR3F, VBP1, TBCD, SLC25A17, SLC30A9, GCN1, ERAL1, NDUFB5, NAA15, SUPT3H, SENP6, ZCRB1, EFCAB7, SUPT20H, HOXC4, EXOSC6, VPS52, DBP, TM7SF2, PGK1, HS6ST1, TIPRL, CFAP119, HIPK1,
TMX2, HDGFL2, RGP1, NFE2, FIP1L1, EBI3, PDCD2, INPP4A, APOF, MYH15, NIT1, CHMP6, NRL, PARL, DNAJC8, VMAC, MTRFR, AMHR2, BRPF1, TMEM230, PABPC1, PLIN4, GATAD2A, NT5C3B, KRT6A,
PLEKHD1, CNN1, SYT11, C22orf46P, B4GALNT1, ANAPC13, STAB1, RBM48, EDAR, YJEFN3, RTN4RL2, DCTN3, PRELID1, CDK5R1, HPCA, PIK3IP1, KRT73, ISCA2, ANGPTL6, POLE4, DHX29, EIF3L, RFC4, BRMS1, IRGQ,
MRPL1, RCC1L, MLC1, MARCHF2, RDH10, MRPL47, MZT1, TMEM151A, DIMT1, ABHD11, RAVER2, C1orf35, DCDC2B, HOMEZ, MDN1, TEPSIN, PSMC2, PSMG1, GMPS, BAIAP2, PIGS, ABHD15, MEPCE, ZBTB35, HTATSF1,
FAM151A, IWS1, PPP1R35, RNPC3, RBM15, NAIP, FAM221B, NGRN, PGLS, CABP7, CCRL2, DMAC2, H2AZ1, COMTD1, KLHL11, KIF18A, PRDX2, RCC2, NAB2, RNF145, SRP9, SYVN1, EMID1, PLA2G12A, RAB34,
CFDP1, TMEM253, CACNG2, EME1, DNAJB12, IGLL1, HOXC11, CMTR1, CILP2, CERS4, PPWD1, WDR24, OGDH, PROCA1, LTV1, DIDO1, CWF19L2, INCENP, MARCKSL1, MSTO1, ANLN, PEBP1, GPAT2, UFD1, DNAL4,
ATCAY, SLU7, REC8, RAB1B, TUBA1C, HDAC7, IQCN, PIN1, TMEM54, NOM1, CDC26, TBX3, MCAT, ORC3, CCNJ, KCNH3, SPOCD1, HDHD5, ANGPTL8, HJV, HTR7, ZBTB47, AMOTL2, PTDSS2, HOXB5,
EIF3H, RBM14, SH3BP1, CDR2L, ARPC4, TTC1, TIMM8A, CDC25A, COQ3, ESCO2, CENPP, DPH5, SNRNP35, CARD10, PAIP1, HRK, TBC1D23, YARS2, COG4, NEFH, POLR1F, ANKRD1, SREBF2, LSR, PCNP,
AHCYL1, PPIL4, RNF168, MRPL27, REM2, ORC5, RFT1, EFNA3, TAB1, TRNAU1AP, DDX6, NUDT17, EP400P1, MTHFD2L, TARS2, MCM6, HDAC1, FSD1, TRIM43, CPSF6, HJURP, ACTR8, CTU2, MAP3K2, NDC1,
PEX26, ALS2CL, PRUNE1, UPF3A, YAE1, COPS8, GTF2H3, MIA, TARS1, ELAPOR1, WARS1, MINDY1, GABPA, DMWD, RBM19, USP39, OR4N5, MAD2L1BP, PICK1, VAV1, SGCA, TTI1, AKIRIN1, PAQR4, DENND2D,
CEP57, AKT1S1, CIBAR1, PRR25, UQCRB, SLC6A4, MED13L, NCAN, FAM219A, PFKM, LINGO3, IPO9, LYPLA2, ZNHIT6, ZNF689, ACIN1, CACHD1, PDSS2, YRDC, GFM1, L3HYPDH, FFAR1, SPTAN1, PPP2CA, ZNF593,
SELENOW, LRRC10, PPA1, NDUFA6, VMA22, MAT2A, LEMD2, R3HDM2, MYO7B, IL17RA, BRD8, TMEM61, DAND5, SPRING1, IGF2BP1, SIT1, SLC6A14, TAF9B, SCNM1, SOCS2, CCDC142, VPS37B, BEX5, CLP1, COQ5,
POLD2, PDXDC1, NOLC1, PKM, CTDP1, KPNA6, MIS18A, CLASRP, NFX1, DRG1, C1orf122, CCDC144A, SLC39A9, NPFF, DNAAF5, KCNJ4, ECSIT, ADO, MRI1, GPS2, BRIX1, NDUFAF4, RBM15B, ZC3H10, ATP6V0D1,
DMC1, S1PR4, TELO2, MAU2, PPRC1, SHISAL2B, KDELR3, SOX18, SAXO1, NFATC4, PHLDA1, NUBP2, QRICH1, GGT5, NGF, B4GALT1, MRPS7, FOXRED1, GINS1, CCNL1, SLC27A3, HOGA1, PMF1, DARS2, COX6B1,
ELP2, TTC5, RXFP4, EMC2, NAF1, TXNRD1, HPDL, CAMLG, SKP1, POP1, SLC6A17, QTRT2, TMEM259, SLC35E1, HGSNAT, NCKIPSD, DESI1, CNTN1, MTIF2, PLP1, SRPRA, ARPC2, INKA1, ADCY6, SMC1A,
RIC1, TRIM65, QPCT, COG5, NUP88, TRIB1, FKBP3, KLF1, FKBP8, HMGCR, DDX28, MIMS1, EFS, GIPC3, COPS2, SMARCA5, REG4, SSBP2, THAP7, ALDH7A1, ACSL3, UBE2A, USP10, ALG10B, SRRD,
VIRMA, S1PR1, CCNO, MCL1, FAAP100, AHCY, UTP25, MCM7, RERE, MIDN, PPHLN1, MASTL, THEMIS2, CYFIP1, GCAT, TRIM28, PYGL, PPP1R3E, DNAJC19, MNMIP1, PRKRIP1, CHMP2A, AVIL, BCL2L13, MDK,
VCPKMT, WDR55, NAGK, ADPGK, IL25, CR2, NXT1, TSACC
